Set: GPBAR1 knockdown 96h HT29
Species: Homo sapiens
Database: Enrichr library L1000 Kinase and GPCR Perturbations
Set type: genes differentially expressed after knockdown, knockout, mutation or overexpression of the named gene
Resource: https://clue.io/

Up-regulated or higher (300):
SLC22A7, RREB1, URB1, CEP290, ITGAX, RPL27, CD22, SH3BP4, CYP11B2, BARX1, WDR4, KCNB1, HTR7, NIPAL3, FAM89B, SYT12, MUSK, CEP131, TSR2, MTMR14, KIAA0509, YBX3, TNR, ALPI, MAS1,
TAF9B, VPS53, THOC6, MAP2K5, DVL2, FKBPL, KCNK10, CDH7, OSTF1, TXNRD2, MFN1, SLC35E1, AP5Z1, BMP10, SIM2, HUS1, LIN37, VPS35L, PML, DLGAP2, LTA4H, SP140L, MTMR10, RGS12, FABP3,
GDAP2, KCNC3, FZD9, ABCB1, OSBPL7, TTC21B, FMR1, ITM2B, RPS27, SIK2, DSCAM, MTHFR, PCDHGA1, TEC, SEMA6B, UMPS, NRF1, PARP12, VPS72, RNF126, TAF6L, COX17, TRPV5, LOC100287483, ELSPBP1,
PEX16, SLC25A1, PPFIBP2, PBRM1, SOCS1, PPIG, POMT2, TRADD, MAP1S, ZNF205-AS1, SPAG11A, TRIM3, NGB, PRKG2, ACOX3, FXYD7, SENP7, TCP11, RPL9, EFR3B, ZBTB5, TDG, ORAI2, UBAP2L, GRM1,
KCTD17, ZNF446, FBLN2, POLR2B, RAP1GAP, ADAM30, H2AC4, LOC100272228, TMEM161A, WIZ, KRT19P2, MYBPH, MAPK8IP2, RPL18, GGA3, POU3F3, IFNA21, XPNPEP2, TSEN2, CRELD2, FGF16, OPCML, KRT9, CFAP46, PRKAG2,
LRPAP1, G6PC2, TNK2, CABP1, PNMA3, NKX2-5, HPSE2, LETM1, STOML1, MED9, DOK3, NR2E1, TRO, APOC1, EDDM3B, RENBP, JAK3, MOBP, GNAT1, PCDH7, BBS9, USB1, SLC25A10, CEACAM3, DCAF15,
LOC92249, RING1, KLK13, TBC1D13, GNB1L, SCYL3, DNAJC4, RORB, TRIP11, MAL, WNT6, PARVB, CRYBB3, CALM3, FCER2, ZNF175, AGTR2, AFF2, SLC22A17, CLDN9, ZNF550, CAVIN3, EFHD1, KPTN, ERG,
BRS3, SPP1, EPHA1, PRORP, KIF25-AS1, LARS2, CHRNG, SDK2, PKIG, H4C6, VPS39, LOC729164, LIMA1, ALOXE3, MZF1, HOXB6, ELL, RNF167, MTF2, GEMIN7, MBD4, PPIA, GABRQ, SEC31B, FFAR3,
DMPK, OR7A5, GNL2, GTF2E2, WDR70, DOP1B, PURG, GP5, GLP2R, POU2F1, HRH2, ALAS1, GTF2F1, LPIN1, IBA57, THRA, ZNF350, UGDH, GNPDA1, CACNA1I, IL9R, A2M, CDYL, NXPH4, NELFA,
CPNE7, ETV7, SLC26A2, PSMF1, TACC1, MZT2B, IGF2BP3, CPVL, FAM204A, PDX1, ZC3H3, P2RY4, GLRB, MTA2, PCDHA5, IAPP, GABRB2, DHRS7, KRT33B, NPC1, NGDN, GJD2, KIR2DL1, ITPKA, NYX,
DLG2, FGF12, HS3ST3B1, SLC26A1, EPS15L1, CA11, MR1, RAB6B, MAPK8IP1, OR10C1, CLCNKB, PAPPA, ARFGAP1, RXFP3, MLL4, ING2, C1QL1, TNFRSF4, EMX1, PPIL6, IFIT1, ZNF324B, PSG11, ADARB2, TRAPPC3,
GFER, NEURL1, FGF22, CTRL, TACR1, STXBP5L, PDE7B, BZW2, GDF11, PPDPF, LDHA, KIAA1661, TTF1, KLHL28, MAB21L1, OSM, OPRD1, MAPKAPK2, IFI35, RALA, PFKFB4, PDCD4, CELF3, HOXB5, NUDCD3

Down-regulated or lower (300):
ABCC9, ABHD14A, ABHD17A, ABI2, ACADSB, ACSL3, ADAM22, ADCY7, AGER, AIMP1, AKR1C3, ALG12, ALG5, ANK2, ANKS1B, AP4E1, APOE, APPBP2, ARCN1, ARHGAP1, ARMCX4, ASPA, ASPHD1, ATIC, ATP1B4,
ATP6V0A4, ATP7B, ATR, AVL9, B3GALNT1, B9D2, BAG1, BCKDHB, BEST2, BICRAL, BRAP, C11orf58, C22orf31, CAAP1, CACNA1A, CACNA1G, CALM1, CAMK1D, CATSPERB, CBL, CCDC181, CCDC7, CD36, CD4, CDY1,
CENPA, CEP41, CFL1, CGGBP1, CHAF1A, CHD7, CHRNA5, CIDEA, CIDEC, CMKLR2, CMPK1, CNOT9, COLEC10, COQ8B, CPM, CREB1, CSDE1, CSRP1, CTAGE1, CTDNEP1, CYP27A1, CYP2F1, CYP4F12, DCAF10, DCK,
DDX19A, DENND2D, DEPDC1, DESI2, DHX34, DLEU1, DNAH3, DNAJA1, DNAJB12, DNTTIP2, DONSON, DOT1L, DRC8, DUSP3, E2F1, EFCC1, EGF, EHMT1, EIF4G2, ENTPD4, EPB41L4A, ERN2, FAM168B, FAM224A, FAM66D,
FCF1, FERRY3, FICD, FIRRM, FNBP1, FOXRED2, FRK, FUBP1, FUT9, G3BP1, GABBR1, GAPDH, GATA3, GK, GMEB2, GNB1, GOSR2, GPR3, GPR85, GTF2B, GTF3C2, H3-3B, HACD3, HEXA-AS1, HNF4G,
HNRNPH3, HRH4, HTR1A, IFNA5, IFNA8, IFT52, IKZF5, IQCH, IRAK1, IRGC, ITGB3BP, KCNV2, KIF24, KIF26B, KIF2A, LARGE1, LARP1, LCP1, LDHAL6B, LINC00837, LINC03124, LINS1, LOC157627, LOC51145, LPO,
LSM3, LUC7L2, MAGEB3, MAP3K5, MAP3K7, MCF2L2, MCM6, MFF, MIA2, MISP, MLNR, MORC1, MORF4L1, MOS, MROH9, MTHFD2L, MTO1, MTOR, MTSS1, MYOF, NDRG2, NDUFA3, NEK3, NGRN, NLE1,
NOL10, NOL8, NOS3, NR2C1, NRAS, NSL1, NSUN5P1, NUMB, NUSAP1, OGFRL1, OPA1, OPRM1, OR7E47P, OTUD4, OVOL2, PAFAH2, PALS2, PARP8, PART1, PCNA, PDCD2, PDS5B, PEAK1, PEX11A, PEX7,
PF4V1, PGAM2, PHTF1, PIBF1, PIGA, PIK3C3, PIK3IP1, PITX3, PLAA, PLAAT1, PLEKHA8P1, PLEKHH3, POFUT2, POLA1, POLH, POPDC2, POU4F2, PPM1G, PPP6R2, PPT2, PPY2P, PRPF38B, PRSS53, PSIP1, PSMA1,
PSMD5, PUM3, PYGO1, RABEP2, RABEPK, RAD54B, RBMY2FP, REPIN1, RER1, RETREG3, RFC3, RFNG, RFPL3S, RGR, RMDN3, RNF123, RPIA, RPL13P5, RPL41, RPL7A, RPS12, RPS18, RPS24, RPS4X, RPS6,
RRP1B, RYK, S100G, SCNN1A, SECISBP2, SEMA3B, SEMA4A, SEPTIN11, SEPTIN8, SIGLEC8, SLC25A22, SLC30A1, SLC5A6, SLC6A2, SLC7A2, SLC9A2, SMYD3, SNX15, SOX30, SPATA1, SPCS3, SPO11, SRSF10, SSR4, STX11,
TAF7L, TALDO1, TCF3, THAP9, THEM6, TMED5, TMEM242, TNFSF11, TNIP1, TOGARAM1, TRPM2, UBE2N, UBP1, UFSP2, VSIG10, XRCC4, ZBTB18, ZC3HAV1, ZCCHC4, ZMYM1, ZNF174, ZNF257, ZNF304, ZNF623, ZNF780B
